ginkgolide A-4121
Homo sapiens, Enrichr library Old CMAP

Set type: genes differentially expressed after treatment with a drug or compound
Resource: http://www.broadinstitute.org/cmap/

Up-regulated or higher (100):
MAPK7, BAZ1B, ACACB, RNASE2, NTM, SOCS7, SLC30A3, LRCH4, PPIL2, CCNP, DTX2, RPS6KA2, FABP3, DOK4, PAFAH2, NBL1, MBD2, RAB3IL1, HTR2A, KLK2, HMG20B, RBFOX1, CCDC87, RGS10, ATXN2L,
ARHGAP4, DPEP2, ZBTB43, AOC3, TBXA2R, CASP5, PLCD1, KHSRP, CCL21, CFLAR, BRINP2, NHERF2, NMNAT2, COPE, PDE4DIP, JAM3, FGB, TPM2, WHRN, SYNDIG1, NTN1, MINK1, JMJD6, ING2, FOXI1,
CHRNB2, ITGA7, PTGDS, MEFV, SH2D2A, CIB2, PPP2R1B, ALK, PIGO, PHF1, CD1A, CDK18, CDC14B, FLJ22184, OLFML2B, ITIH4, TNXB, SOCS3, ALDOB, CPN2, KLHL29, TRMT44, GAS7, SVEP1, ATP2B2,
GABRA2, KREMEN2, SSPN, ACOX2, PLVAP, LOC100293440, ZNF440, MED25, SECTM1, H6PD, CHI3L2, GPR153, LILRB2, ABCF2, GUCA1B, ATN1, SNRK, NOL10, CD79A, LOC100287659, IQCC, IAPP, HSPG2, LMO3, FCGBP

Down-regulated or lower (100):
- HYI (hydroxypyruvate isomerase (putative))
- RRAGB (Ras related GTP binding B)
- SGPP1 (sphingosine-1-phosphate phosphatase 1)
- TRMT1L (tRNA methyltransferase 1L)
- SCD5 (stearoyl-CoA desaturase 5)
- HSPA1L (heat shock protein family A (Hsp70) member 1 like)
- H4C6 (H4 clustered histone 6)
- ODF2 (outer dense fiber of sperm tails 2)
- SCYL2 (SCY1 like pseudokinase 2)
- DIXDC1 (DIX domain containing 1)
- PARPBP (PARP1 binding protein)
- TMEM45A (transmembrane protein 45A)
- IFI6 (interferon alpha inducible protein 6)
- CWF19L1 (CWF19 like cell cycle control factor 1)
- EIF2S3 (eukaryotic translation initiation factor 2 subunit gamma)
- ERCC4 (ERCC excision repair 4, endonuclease catalytic subunit)
- ANAPC10 (anaphase promoting complex subunit 10)
- LIN7A (lin-7 cell polarity scaffold A)
- ZBTB6 (zinc finger and BTB domain containing 6)
- GPATCH2L (G-patch domain containing 2 like)
- ZNF770 (zinc finger protein 770)
- B3GNT2 (UDP-GlcNAc:betaGal beta-1,3-N-acetylglucosaminyltransferase 2)
- AP1AR (adaptor related protein complex 1 associated regulatory protein)
- CNNM4 (cyclin and CBS domain divalent metal cation transport mediator 4)
- CYP26A1 (cytochrome P450 family 26 subfamily A member 1)
- SPACA9 (sperm acrosome associated 9)
- RPE (ribulose-5-phosphate-3-epimerase)
- EPHX2 (epoxide hydrolase 2)
- ZNF227 (zinc finger protein 227)
- PGGT1B (protein geranylgeranyltransferase type I subunit beta)
- OSMR (oncostatin M receptor)
- DBR1 (debranching RNA lariats 1)
- GNA13 (G protein subunit alpha 13)
- PRKRA (protein activator of interferon induced protein kinase EIF2AK2)
- TPT1P8 (TPT1 pseudogene 8)
- KCNS1 (potassium voltage-gated channel modifier subfamily S member 1)
- DSCAM (DS cell adhesion molecule)
- NPIPB15 (nuclear pore complex interacting protein family member B15)
- RNFT1 (ring finger protein, transmembrane 1)
- LMAN1 (lectin, mannose binding 1)
- SRD5A3 (steroid 5 alpha-reductase 3)
- FRS2 (fibroblast growth factor receptor substrate 2)
- TET3 (tet methylcytosine dioxygenase 3)
- NXPE3 (neurexophilin and PC-esterase domain family member 3)
- RPAP2 (RNA polymerase II associated protein 2)
- SYTL2 (synaptotagmin like 2)
- COMMD10 (COMM domain containing 10)
- FKBP5 (FKBP prolyl isomerase 5)
- SLC3A1 (solute carrier family 3 member 1)
- GDE1 (glycerophosphodiester phosphodiesterase 1)
- ABHD3 (abhydrolase domain containing 3, phospholipase)
- RAB23 (RAB23, member RAS oncogene family)
- BRIP1 (BRCA1 interacting DNA helicase 1)
- GDAP1 (ganglioside induced differentiation associated protein 1)
- YIPF5 (Yip1 domain family member 5)
- ATG16L1 (autophagy related 16 like 1)
- MICAL1 (microtubule associated monooxygenase, calponin and LIM domain containing 1)
- CRYZL1 (crystallin zeta like 1)
- AIDA (axin interactor, dorsalization associated)
- PNP (purine nucleoside phosphorylase)
- INCENP (inner centromere protein)
- RNF146 (ring finger protein 146)
- EXOC5 (exocyst complex component 5)
- RABEP1 (rabaptin, RAB GTPase binding effector protein 1)
- ADAM15 (ADAM metallopeptidase domain 15)
- HP1BP3 (heterochromatin protein 1 binding protein 3)
- POMT2 (protein O-mannosyltransferase 2)
- NMD3 (NMD3 ribosome export adaptor)
- RFX7 (regulatory factor X7)
- CLCF1 (cardiotrophin like cytokine factor 1)
- RUNDC3B (RUN domain containing 3B)
- GPHN (gephyrin)
- UPK2 (uroplakin 2)
- TENT5C (terminal nucleotidyltransferase 5C)
- ZNF510 (zinc finger protein 510)
- TMEM230 (transmembrane protein 230)
- LSM14B (LSM family member 14B)
- FPGT (fucose-1-phosphate guanylyltransferase)
- OAS3 (2'-5'-oligoadenylate synthetase 3)
- DCTN4 (dynactin subunit 4)
- MVD (mevalonate diphosphate decarboxylase)
- DYRK3 (dual specificity tyrosine phosphorylation regulated kinase 3)
- NUDT18 (nudix hydrolase 18)
- DCLRE1A (DNA cross-link repair 1A)
- GTF2I (general transcription factor IIi)
- LRIG1 (leucine rich repeats and immunoglobulin like domains 1)
- PDCD10 (programmed cell death 10)
- CLDND1 (claudin domain containing 1)
- PCDHGB5 (protocadherin gamma subfamily B, 5)
- STRA6 (signaling receptor and transporter of retinol STRA6)
- FNTB (farnesyltransferase, CAAX box, subunit beta)
- FBXL7 (F-box and leucine rich repeat protein 7)
- ZNF480 (zinc finger protein 480)
- SLC25A40 (solute carrier family 25 member 40)
- RAB27B (RAB27B, member RAS oncogene family)
- STK26 (serine/threonine kinase 26)
- LINC03124 (long independently transcribed non-coding RNA 3124)
- ITFG1 (integrin alpha FG-GAP repeat containing 1)
- ZNF304 (zinc finger protein 304)
- MOCS3 (molybdenum cofactor synthesis 3)
